Organism: Homo sapiens
Source: Enrichr library LINCS L1000 Chem Pert
Set type: genes differentially expressed after treatment with a drug or compound
Resource: https://clue.io/

Up-regulated or higher (76):
- ABCC3 (ATP binding cassette subfamily C member 3)
- ACSBG1 (acyl-CoA synthetase bubblegum family member 1)
- ADAM17 (ADAM metallopeptidase domain 17)
- ADCY9 (adenylate cyclase 9)
- ADSL (adenylosuccinate lyase)
- ALG12 (ALG12 alpha-1,6-mannosyltransferase)
- ANK2 (ankyrin 2)
- APOBEC3A (apolipoprotein B mRNA editing enzyme catalytic subunit 3A)
- APOBEC3B (apolipoprotein B mRNA editing enzyme catalytic subunit 3B)
- APOC4 (apolipoprotein C4)
- ARHGAP19 (Rho GTPase activating protein 19)
- ARHGAP22 (Rho GTPase activating protein 22)
- ASAP2 (ArfGAP with SH3 domain, ankyrin repeat and PH domain 2)
- ASB4 (ankyrin repeat and SOCS box containing 4)
- ASGR2 (asialoglycoprotein receptor 2)
- ATP6V0A1 (ATPase H+ transporting V0 subunit a1)
- ATRAID (all-trans retinoic acid induced differentiation factor)
- ATXN10 (ataxin 10)
- AURKA (aurora kinase A)
- AVEN (apoptosis and caspase activation inhibitor)
- BTD (biotinidase)
- CAPN10 (calpain 10)
- CCL8 (C-C motif chemokine ligand 8)
- CD40 (CD40 molecule)
- CDH6 (cadherin 6)
- CDK10 (cyclin dependent kinase 10)
- CLDN7 (claudin 7)
- COLGALT2 (collagen beta(1-O)galactosyltransferase 2)
- COPE (coat protein complex I subunit epsilon)
- COPZ1 (coat protein complex I subunit zeta 1)
- CYP1A2 (cytochrome P450 family 1 subfamily A member 2)
- DBH (dopamine beta-hydroxylase)
- DICER1 (dicer 1, ribonuclease III)
- DPT (dermatopontin)
- DPYSL4 (dihydropyrimidinase like 4)
- DTX2 (deltex E3 ubiquitin ligase 2)
- ECEL1 (endothelin converting enzyme like 1)
- EID1 (EP300 interacting inhibitor of differentiation 1)
- EN2 (engrailed homeobox 2)
- ESR1 (estrogen receptor 1)
- ETV2 (ETS variant transcription factor 2)
- GART (phosphoribosylglycinamide formyltransferase, phosphoribosylglycinamide synthetase, phosphoribosylaminoimidazole synthetase)
- GNAO1 (G protein subunit alpha o1)
- GPRASP3 (G protein-coupled receptor associated sorting protein family member 3)
- HUS1 (HUS1 checkpoint clamp component)
- IDH3G (isocitrate dehydrogenase (NAD(+)) 3 non-catalytic subunit gamma)
- IER3IP1 (immediate early response 3 interacting protein 1)
- IFT122 (intraflagellar transport 122)
- IFT81 (intraflagellar transport 81)
- IGF2R (insulin like growth factor 2 receptor)
- IGFALS (insulin like growth factor binding protein acid labile subunit)
- ITPR1 (inositol 1,4,5-trisphosphate receptor type 1)
- KNL1 (kinetochore scaffold 1)
- KRT5 (keratin 5)
- LBP (lipopolysaccharide binding protein)
- LHFPL6 (LHFPL tetraspan subfamily member 6)
- LIG3 (DNA ligase 3)
- NEU2 (neuraminidase 2)
- NR3C1 (nuclear receptor subfamily 3 group C member 1)
- NR3C2 (nuclear receptor subfamily 3 group C member 2)
- OGFRL1 (opioid growth factor receptor like 1)
- P2RY2 (purinergic receptor P2Y2)
- PHC1 (polyhomeotic homolog 1)
- PKP3 (plakophilin 3)
- PMM2 (phosphomannomutase 2)
- PPP2R5D (protein phosphatase 2 regulatory subunit B'delta)
- PRPF18 (pre-mRNA processing factor 18)
- PSG3 (pregnancy specific beta-1-glycoprotein 3)
- PTMA (prothymosin alpha)
- PTN (pleiotrophin)
- RADX (RPA1 related single stranded DNA binding protein, X-linked)
- TBC1D1 (TBC1 domain family member 1)
- TP53AIP1 (tumor protein p53 regulated apoptosis inducing protein 1)
- WASHC4 (WASH complex subunit 4)
- ZNF821 (zinc finger protein 821)
- ZNF83 (zinc finger protein 83)

Down-regulated or lower (100):
CD4, NALF2, RAB3GAP1, CACNA1I, SKIC2, GGTLC2, TRMT5, C3, PUM2, ADCK2, ANGPTL2, AHNAK, ANKRD10, CHRNA5, DDX19A, TMEM97, RFC2, CASP3, AGK, USP14, GNPDA1, MAP2K5, ANXA5, CARMIL1, ALDOC,
HLA-B, FBXO11, ADH5, B3GALNT1, DSP, KIF14, BSPRY, ELF5, ARIH2, NUP93, CDK9, ZNF586, AKAP13, RXYLT1, ABCA5, PSMD2, CDC42EP2, BRD7, CALM1, ELK4, CACNA2D1, HROB, SYP, EGFR, DAP,
STAT5B, RAC2, FFAR3, IGHM, HSPH1, NNT, FLAD1, EED, SLC19A4P, CD3G, CYLD, MNAT1, ABCD2, B4GALT1, ARID5B, JADE2, LIPA, EYA2, ICAM1, PFKL, GPKOW, KLHL21, PHGDH, HEG1, AUH,
GPX7, COPB2, DAXX, TRAPPC6A, DEGS1, ARHGAP32, CTSD, HDGFL3, AIPL1, SFN, DICER1, HOXD10, ATP2C1, PSMC6, ATP6V0A1, ATP2A3, GPR161, TMCO1, SMNDC1, SPAG7, FTCD, IPO13, CHD3, NUSAP1, MYRF

Gene set: CPC004 MCF7 6H-epirubicin hydrochloride-10.0
